BRD-K81473043_-666_SW620_6.0_h_0.35_um
Homo sapiens, Harmonizome dataset LINCS L1000 CMAP Signatures of Differentially Expressed Genes for Small Molecules

Set type: small molecule perturbation
Association: gene-small molecule associations by differential expression of gene following small molecule perturbation
Measurement: gene expression by L1000 assay

Increased expression (42):
1060P11.3, ALDH6A1, ASNS, ATP2A3, BAG3, BPTF, CASP1, CEACAM6, CEP57, CLEC2B, COL1A1, CXCL5, CYB5R1, CYTIP, DDIT3, DDX42, DNAJB1, EGFR, GARS1, HSP90AB1, HSPA6, HSPA8, HSPD1, HSPH1, IGF1R,
IGFBP5, KLHL24, LAPTM4B, NEAT1, P4HA2, PAPSS2, PHGDH, PIK3R1, PON3, QPCT, S100A8, SLC16A7, TERF1, TPD52, TPR, TRIM2, TUBA1A

Decreased expression (42):
APMAP, ASPH, B3GNT2, B4GALT5, CD36, CD99, CDKN1C, CST3, CXCL14, CYBRD1, CYTL1, DENND5A, DUSP4, DUSP6, EFHD2, EPHA2, F3, FABP4, FABP7, FOSL1, GALNT7, GNAS, GPM6A, HBEGF, HSPA14,
ID1, IER3, ITGA6, KLF4, LRP8, MAT2A, NQO1, PDGFA, PHLDA2, PTGDS, RPP38, SLC35G2, SOX4, ST7, SYBU, TIPARP, WEE1
